# LJP006 A375 24H-WZ-4-145-0.37

Organism: Homo sapiens
Source: Enrichr library LINCS L1000 Chem Pert
Set type: genes differentially expressed after treatment with a drug or compound
Resource: https://clue.io/

Up-regulated or higher (69):
SQSTM1 VAT1 IFITM2 LXN GRN RTN2 CELF2 HSPB8 APOD S100B PEG10 SAMD4A LRRN3 AKAP12 OLFM4 FDFT1 NPC1 MME IFI27 LGALS3 AHNAK2 AOX1 TFPI MAP1LC3B PLA2G2A
GDF15 SOX10 PHLDA1 FEZ1 SGK1 TGFBR3 CDKN1A IFITM1 LCN2 GPR137B TFAP2A CAPN3 TNFSF4 PLCB4 LGMN STK10 RPS27L OSR2 S100A11 MAFF SELL GPM6B CD55 ETV1 DCN
PIK3CD SESN1 TNFRSF10B CTSK SDCBP PHLDA2 GADD45B GNPDA1 PTGDS MVP RAB29 LPIN1 SERPINB9 SLC67A1 PLAC8 TARP ATF3 VCL LDLR

Down-regulated or lower (28):
FGFR3, CDC25A, CD24, NOTCH3, DDX3Y, ESR1, CASP2, HMGB1, KRT6A, LAMP3, RRM2, ID1, AQP3, EIF1AY, MCM10, CCNA2, GUCY1A1, SPRR3, POLE2, CA2, DTL, TCF4, PAPSS1, AKR1C3, GRIA2,
KCTD12, MMP7, IDO1
